# LJP009 HA1E 24H-tanespimycin-10

Organism: Homo sapiens
Source: Enrichr library LINCS L1000 Chem Pert
Set type: genes differentially expressed after treatment with a drug or compound
Resource: https://clue.io/

Up-regulated or higher (105):
- A2M (alpha-2-macroglobulin)
- ADGRE5 (adhesion G protein-coupled receptor E5)
- ADGRG6 (adhesion G protein-coupled receptor G6)
- ALDH5A1 (aldehyde dehydrogenase 5 family member A1)
- ANKMY2 (ankyrin repeat and MYND domain containing 2)
- AQP3 (aquaporin 3 (Gill blood group))
- ATF5 (activating transcription factor 5)
- ATP8A1 (ATPase phospholipid transporting 8A1)
- ATP9A (ATPase phospholipid transporting 9A)
- B3GNT1
- C1QB (complement C1q B chain)
- CADPS2 (calcium dependent secretion activator 2)
- CAPN6 (calpain 6)
- CASP7 (caspase 7)
- CCDC28A (coiled-coil domain containing 28A)
- CCL18 (C-C motif chemokine ligand 18)
- CCNG1 (cyclin G1)
- CCNG2 (cyclin G2)
- CD96 (CD96 molecule)
- CDC25B (cell division cycle 25B)
- COBL (cordon-bleu WH2 repeat protein)
- COL3A1 (collagen type III alpha 1 chain)
- CPS1 (carbamoyl-phosphate synthase 1)
- CXCL13 (C-X-C motif chemokine ligand 13)
- CYBA (cytochrome b-245 alpha chain)
- DDIT4 (DNA damage inducible transcript 4)
- DDX3Y (DEAD-box helicase 3 Y-linked)
- DNAJB1 (DnaJ heat shock protein family (Hsp40) member B1)
- DTX4 (deltex E3 ubiquitin ligase 4)
- EIF1AY (eukaryotic translation initiation factor 1A Y-linked)
- EIF4B (eukaryotic translation initiation factor 4B)
- ENPP2 (ectonucleotide pyrophosphatase/phosphodiesterase 2)
- ERBB2 (erb-b2 receptor tyrosine kinase 2)
- FABP4 (fatty acid binding protein 4)
- FCGR3B (Fc gamma receptor IIIb)
- FEZ2 (fasciculation and elongation protein zeta 2)
- FOXO4 (forkhead box O4)
- GABARAPL1 (GABA type A receptor associated protein like 1)
- GLI2 (GLI family zinc finger 2)
- GLUL (glutamate-ammonia ligase)
- GRWD1 (glutamate rich WD repeat containing 1)
- GZMB (granzyme B)
- HOXA5 (homeobox A5)
- HPGD (15-hydroxyprostaglandin dehydrogenase)
- HSD17B11 (hydroxysteroid 17-beta dehydrogenase 11)
- HSD17B2 (hydroxysteroid 17-beta dehydrogenase 2)
- HSP90B1 (heat shock protein 90 beta family member 1)
- HSPA1A (heat shock protein family A (Hsp70) member 1A)
- HSPA8 (heat shock protein family A (Hsp70) member 8)
- HSPD1 (heat shock protein family D (Hsp60) member 1)
- IRS1 (insulin receptor substrate 1)
- ITM2C (integral membrane protein 2C)
- KIF20A (kinesin family member 20A)
- KRT7 (keratin 7)
- LAMP5 (lysosome associated membrane protein 5)
- LANCL1 (LanC like glutathione S-transferase 1)
- LITAF (lipopolysaccharide induced TNF factor)
- LMO3 (LIM domain only 3)
- MAOA (monoamine oxidase A)
- MBOAT7 (membrane bound acylglycerophosphatidylinositol O-acyltransferase MBOAT7)
- MYBPC1 (myosin binding protein C1)
- MYO5C (myosin VC)
- NAV2 (neuron navigator 2)
- NISCH (nischarin)
- NKG7 (natural killer cell granule protein 7)
- NOTCH2NLA (notch 2 N-terminal like A)
- NPY1R (neuropeptide Y receptor Y1)
- P4HTM (prolyl 4-hydroxylase, transmembrane)
- PBX1 (PBX homeobox 1)
- PCP4 (Purkinje cell protein 4)
- PDIA6 (protein disulfide isomerase family A member 6)
- PEBP1 (phosphatidylethanolamine binding protein 1)
- PIP5K1B (phosphatidylinositol-4-phosphate 5-kinase type 1 beta)
- PTCH1 (patched 1)
- PTOV1 (PTOV1 extended AT-hook containing adaptor protein)
- RBM47 (RNA binding motif protein 47)
- RGS2 (regulator of G protein signaling 2)
- RPS4Y1 (ribosomal protein S4 Y-linked 1)
- S100P (S100 calcium binding protein P)
- SCCPDH (saccharopine dehydrogenase (putative))
- SFRP1 (secreted frizzled related protein 1)
- SIK1 (salt inducible kinase 1)
- SLC27A2 (solute carrier family 27 member 2)
- SLC2A10 (solute carrier family 2 member 10)
- SLC39A6 (solute carrier family 39 member 6)
- SLC6A14 (solute carrier family 6 member 14)
- SLC75A1 (solute carrier family 75 member 1)
- SLPI (secretory leukocyte peptidase inhibitor)
- SORD (sorbitol dehydrogenase)
- SPTBN1 (spectrin beta, non-erythrocytic 1)
- SYNM (synemin)
- TBC1D2B (TBC1 domain family member 2B)
- TESC (tescalcin)
- TIMM17B (translocase of inner mitochondrial membrane 17B)
- TNNC1 (troponin C1, slow skeletal and cardiac type)
- TRIP6 (thyroid hormone receptor interactor 6)
- TSPAN13 (tetraspanin 13)
- TSPAN8 (tetraspanin 8)
- UBE2C (ubiquitin conjugating enzyme E2 C)
- UBE2S (ubiquitin conjugating enzyme E2 S)
- UCP2 (uncoupling protein 2)
- USP48 (ubiquitin specific peptidase 48)
- WDTC1 (WD and tetratricopeptide repeats 1)
- WFS1 (wolframin ER transmembrane glycoprotein)
- YKT6 (YKT6 vesicular SNARE protein)

Down-regulated or lower (131):
AEBP1 AK4 ALDH1A3 APOA2 ARL4C AXL BGN BNIP3 C3 CARD10 CCL2 CD24 CDC42BPA CDC42EP3 CFLAR CILP CLEC2B CNIH4 CNN3 COL10A1 COL11A1 COL5A1 COL6A2 COMP COXFA4L2
CXCL14 DEGS1 DPYSL3 ECM1 EGLN3 EIF5 ELK3 EMP1 ENAH EPHB2 FAM162A FDFT1 FGFBP1 FOSL1 GAL GFPT2 GRB10 HIF1A HK1 ID1 IER3 IFI44L IGFBP2 IGFBP3 IGHM
IL32 IL7R INHBA INSIG1 ITGA6 ITGAV JAG1 JUN KLF4 KLF6 KLF7 LDLR LEF1 LMCD1 LOX LOXL1 LRRC15 MAL MICAL2 MMP10 MMP7 MOK MTSS1 MX1 MYC
NFKBIA NID1 NKX3-1 NPTX2 NREP NRG1 NT5E NVL PACSIN2 PALLD PDGFRA PDZK1IP1 PHLDA1 PHLDA2 PLAU PMM2 PRKCA PRPF4 REG3A RGCC RGS3 RNASE1 RUBCNL S100A2 SCD
SCG2 SERPINE1 SERPINE2 SFRP4 SLC6A8 SMAD1 SNAI2 SPAG4 SPOCK1 SPON1 SPRY4 SRPX SULF1 TAGLN2 TAX1BP3 TF TFAP2B THBS1 THBS2 TLE1 TM4SF1 TNC TNFAIP2 TNFRSF12A TRIB2
TUBB2A TUBB2B UCHL1 UPP1 VCAN XIST
